Set: HADH
Organism: Homo sapiens
Source: Enrichr library LINCS L1000 CRISPR KO Consensus Sigs
Set type: genes differentially expressed after knockdown, knockout, mutation or overexpression of the named gene
Resource: https://maayanlab.cloud/sigcom-lincs/#/Download

Up-regulated or higher (242):
IL1RN, TBL1XR1, F5, S100A10, PGF, SELENOP, HSPB8, SERPINB4, FGG, DNAJA3, HSD17B2, KRT17, ELOVL2, PHLDA1, ANXA2, MTCL1, PTPRN2, SLC16A1, ALOX5, COL5A2, DENND1B, PLK2, FA2H, CCL19, CDH2,
RND3, PLOD2, ACLY, VTN, CXCL10, SERPINB5, GPR37, BLNK, GAB2, GZMB, SLC12A2, TMEM176A, NEBL, COTL1, FOXF1, UGT2B4, AKR1B10, CDKN1A, CSF2RB, SIK1, CX3CR1, TCF7, AIM2, CREG1, IRF1,
ADGRG6, SERPING1, TENT5A, SMAD3, LGALS4, SETD5, LOXL2, CLU, SPR, ADIRF, TM4SF1, TMEM176B, MET, MAF, ZBTB20, ARHGAP29, SLC2A1, HHEX, AHNAK, PHACTR2, TGFBI, EML4, ZYX, PERP, CALD1,
FGFR3, DNAJC2, VCAM1, GBP1, FXYD3, SLC38A1, OPHN1, SPTBN1, AXL, KRT7, ADGRL2, PRSS23, STK17A, IRF8, GAREM1, LYPD3, HILPDA, CEACAM5, GC, SH3BP4, TGIF1, PDIA4, ADAM10, VAMP1, HEATR1,
TRAM1, CD55, PLAAT3, CAV1, DSP, NNMT, JUP, ANXA10, TMEM45A, MAP4K4, TCTN2, STOM, CA2, PCDH17, TPD52, DYNLRB1, FN1, ASAP1, CXCL13, S100P, FSTL1, SULT1C2, IFIT2, ITGA3, CYP3A5,
RNF128, TSPAN5, GBP2, GULP1, IDO1, IGF1R, SDC4, INSR, CYP2C8, GJA1, ADAM28, CPA3, TLR4, TM4SF4, TSPAN8, IGFBP4, SEC14L1, ASXL2, S100A7, EGFR, CFD, HAL, PVALB, RGS5, SLC20A1,
DSG1, GATM, SCD5, CGA, VOPP1, TRIM29, GPRC5A, FLRT3, FNDC3B, VDAC1, AQP3, TGFB2, NMD3, GSTK1, NPIPB3, RABEP2, GOLT1B, LRRC17, FGFR1, KRT8, TRIB3, PON3, S100A2, RALGPS2, SLC35F2,
TASOR2, KRT18, PARP12, CRYBG1, IFI27, SRGN, BEX1, EGLN1, SLCO1B3, EZR, CXCL9, BHMT2, KRT2, PPARG, AGTR1, STK39, DKK1, MYO1B, S100A9, SPRR1B, AADAC, ADGRF5, LSM5, AKAP12, ELANE,
PHLDA2, COL4A3, TNS3, TFPI, LRP8, TAP1, LYZ, EGLN3, GDF15, CXCL11, MAGEA6, C1QB, ASNS, GPX2, MAGEA3, MAGEA12, CST6, MNDA, CEACAM6, EPHA2, SFN, EDNRB, CANX, DUSP5, FGF13,
INHBB, HOPX, IFI44L, SCAF4, NFE2L3, TRIM22, KRT1, SPATS2L, DSE, ITIH3, S100A8, CAV2, NETO2, TGM2, HGF, IFT25, SCGB2A2

Down-regulated or lower (247):
ABCE1 ACTA1 ACTN2 ADD3 ADIPOQ ANK2 AP1S2 ARFGAP3 ARHGEF9 ARMCX1 ARMCX2 ARMCX3 ARMCX5 ARMCX6 ASAH1 ASPN ASRGL1 ATP8A1 BAMBI BAX BDH2 BEX3 BEX4 BIN1 CADM1
CALB1 CALB2 CAPN3 CASP10 CBR4 CBY1 CCNA2 CD48 CD74 CDCA4 CDKN2C CHRDL1 CHRNA3 CIDEC CILP CKM CLCA1 CLDN3 COA3 COG2 COL16A1 COL9A2 COMP COX7A1 CRYAB
CRYM CSRP3 CTSK CXCL12 DAD1 DCN DCX DDX3Y DEPTOR DERA DES DLGAP5 DLK1 DNAJC12 DPT EIF1AY ELF3 ELN ELOVL6 ESR1 EYA2 FABP4 FBLN1 FTH1 FXYD6
G0S2 GABRP GAD1 GAPDH GAS1 GCA GCHFR GGA1 GPX3 GRIA2 HADH HDAC9 HDDC2 HMGCR HNRNPA0 HNRNPH2 HOOK2 HPF1 HS2ST1 HSPA12A HSPA2 HSPB7 ICAM2 IDH2 INTS12
INTS6 ITGA2B ITM2A KDM5D KLHDC3 KLK11 KRCC1 KRT19 LCN2 LEFTY1 LGALS1 LMCD1 LPAR6 LPL LRBA LRRC15 LSM6 LTF LUM MAD2L1 MAL MAP2K6 MB MCAT MEF2C
MEIS2 MFAP5 MGMT MLF1 MLLT3 MREG MSLN MSRB2 MUC16 MXRA5 MYBPC2 MYH10 MYH2 MYL1 MYL2 MYOT NAT1 NCAM1 NIPSNAP2 NR1D2 NSG1 NTRK2 OLFM4 PACSIN2 PAPSS1
PCGF2 PCOLCE2 PCP4 PCSK1N PDE4DIP PDGFRA PDLIM3 PDZRN3 PENK PEPD PHACTR1 PHYH PIK3R1 PIP4K2A PKP4 PLCB1 PLEKHB1 PLIN1 PLP1 PMM2 PODXL POSTN PPA2 PPID PPP1CB
PPP1R1A PPP2R3C PPP3CB PRKACB PRKAR2B PROM1 PRUNE2 PSMD10 QDPR RAB33B RAD23B RAD51 RBM3 RBP1 REEP1 RNASEH2A RNF144A RNF167 RPA3 RPS4Y1 SCG5 SCGB2A1 SCN3A SFRP1 SFRP4
SLC26A2 SLC39A4 SLN SMAD1 SNCA SORBS1 SORBS2 SORL1 SORT1 SOX10 SPA17 SPON1 SRC SRPX STEAP1 SVIL SYNM TCAP TCEAL1 TCEAL9 TGFBR3 THBS2 THBS4 THYN1 TIMP3
TMOD1 TNNC1 TNNC2 TNNI1 TNNI2 TSPAN7 TSPYL5 TTLL1 TTN TUBA1A TXNIP UBE2D3 UBL3 UGT2B17 UQCR10 VNN1 VPS45 VTCN1 VWA5A WDR7 WFDC2 ZBTB16
